Set: CPC018 A549 6H-nsc 3852-10.0
Species: Homo sapiens
Database: Enrichr library LINCS L1000 Chem Pert
Set type: genes differentially expressed after treatment with a drug or compound
Resource: https://clue.io/

Up-regulated or higher (96):
CLCNKB, NPRL3, EPS8, PDK3, KDM4A, NPBWR2, IGHM, MAP2K2, IL12A, KIRREL1, WSB2, SOX11, ARL4A, INTS9, SRCAP, TNK2, WFDC8, KIF18B, PMP22, DICER1, APOE, MTMR7, PTK2B, DTNA, TRIM13,
XK, FMO5, MEIS3P1, OGT, HTR5A, RPA1, POLR2I, GLUL, PPP1R14B, TANC2, HAVCR1, FAM234B, TCF12, NPAS1, RTN3, NPEPL1, NR4A1, SYNRG, ADRA1A, AFF1, PTMA, NCR3, ATP6V0A1, SERPINB13, LOX,
PDLIM4, REEP4, AAGAB, INHBE, ARHGDIA, WNT7A, KHDRBS3, ANKRD26, TAPBPL, PHC1, HSPH1, PPP1CC, CNPPD1, PSMD10, GPATCH1, TJP1, HBS1L, BCL6, ITM2B, KAT7, PRX, PKLR, THRA, EXT1, PPFIBP1,
IFT81, PRDM5, INF2, CLTB, COCH, KERA, PRNP, ANKRA2, CYP51A1, NBR1, ITGA5, KRT19P2, BLTP2, ADH5, RREB1, KCNH6, IQSEC3, NPAS2, ITPR1, NCR1, TAF6

Down-regulated or lower (56):
- AAK1 (AP2 associated kinase 1)
- ACSBG1 (acyl-CoA synthetase bubblegum family member 1)
- ADGRB3 (adhesion G protein-coupled receptor B3)
- AMIGO2 (adhesion molecule with Ig like domain 2)
- ANK1 (ankyrin 1)
- APOC4 (apolipoprotein C4)
- ARHGAP15 (Rho GTPase activating protein 15)
- ARRB2 (arrestin beta 2)
- ASB1 (ankyrin repeat and SOCS box containing 1)
- ASGR2 (asialoglycoprotein receptor 2)
- ASMT (acetylserotonin O-methyltransferase)
- B3GALT1 (beta-1,3-galactosyltransferase 1)
- BLNK (B cell linker)
- BLOC1S1 (biogenesis of lysosomal organelles complex 1 subunit 1)
- BRCA2 (BRCA2 DNA repair associated)
- BRD4 (bromodomain containing 4)
- CACNB3 (calcium voltage-gated channel auxiliary subunit beta 3)
- CALM1 (calmodulin 1)
- CCL5 (C-C motif chemokine ligand 5)
- CD3E (CD3 epsilon subunit of T-cell receptor complex)
- CDKN1C (cyclin dependent kinase inhibitor 1C)
- CENPM (centromere protein M)
- CENPN (centromere protein N)
- CHD3 (chromodomain helicase DNA binding protein 3)
- CRYGA (crystallin gamma A)
- CUL4B (cullin 4B)
- DDR2 (discoidin domain receptor tyrosine kinase 2)
- DHRS2 (dehydrogenase/reductase 2)
- DIDO1 (death inducer-obliterator 1)
- DNAJC4 (DnaJ heat shock protein family (Hsp40) member C4)
- DNTTIP2 (deoxynucleotidyltransferase terminal interacting protein 2)
- DPYD (dihydropyrimidine dehydrogenase)
- DSCR4 (Down syndrome critical region 4)
- DSP (desmoplakin)
- EBNA1BP2 (EBNA1 binding protein 2)
- EGFR (epidermal growth factor receptor)
- EHD1 (EH domain containing 1)
- EHMT1 (euchromatic histone lysine methyltransferase 1)
- EIF3M (eukaryotic translation initiation factor 3 subunit M)
- EIF4B (eukaryotic translation initiation factor 4B)
- ELK4 (ETS transcription factor ELK4)
- FAM184A (family with sequence similarity 184 member A)
- FDFT1 (farnesyl-diphosphate farnesyltransferase 1)
- HCG4 (HLA complex group 4)
- HESX1 (HESX homeobox 1)
- OXCT1 (3-oxoacid CoA-transferase 1)
- PIP4K2B (phosphatidylinositol-5-phosphate 4-kinase type 2 beta)
- PRB1 (proline rich protein BstNI subfamily 1)
- PSMC6 (proteasome 26S subunit, ATPase 6)
- PTGS1 (prostaglandin-endoperoxide synthase 1)
- PVRIG (PVR related immunoglobulin domain containing)
- RAB11FIP2 (RAB11 family interacting protein 2)
- RAB27A (RAB27A, member RAS oncogene family)
- RAC2 (Rac family small GTPase 2)
- TMCO1 (transmembrane and coiled-coil domains 1)
- TRMT5 (tRNA methyltransferase 5)
